# CPC020 MCF7 6H-BRD-K64517075-10.0

Organism: Homo sapiens
Source: Enrichr library LINCS L1000 Chem Pert
Set type: genes differentially expressed after treatment with a drug or compound
Resource: https://clue.io/

Up-regulated or higher (53):
- ACO2 (aconitase 2)
- ADAM11 (ADAM metallopeptidase domain 11)
- ADH5 (alcohol dehydrogenase 5 (class III), chi polypeptide)
- AQP7 (aquaporin 7)
- ARID5B (AT-rich interaction domain 5B)
- ASRGL1 (asparaginase and isoaspartyl peptidase 1)
- ASS1 (argininosuccinate synthase 1)
- ATAD2 (ATPase family AAA domain containing 2)
- ATP2B1 (ATPase plasma membrane Ca2+ transporting 1)
- BATF (basic leucine zipper ATF-like transcription factor)
- BCL10 (BCL10 immune signaling adaptor)
- BHLHE40 (basic helix-loop-helix family member e40)
- CA14 (carbonic anhydrase 14)
- CA5BP1 (carbonic anhydrase 5B pseudogene 1)
- CACYBP (calcyclin binding protein)
- CARMIL1 (capping protein regulator and myosin 1 linker 1)
- CDC42EP4 (CDC42 effector protein 4)
- CDH3 (cadherin 3)
- CDHR1 (cadherin related family member 1)
- CDKN2A (cyclin dependent kinase inhibitor 2A)
- CEP76 (centrosomal protein 76)
- CHRDL1 (chordin like 1)
- CLTA (clathrin light chain A)
- COL4A3 (collagen type IV alpha 3 chain)
- COMMD8 (COMM domain containing 8)
- CTBP2 (C-terminal binding protein 2)
- CTTN (cortactin)
- CUL4B (cullin 4B)
- DPYD (dihydropyrimidine dehydrogenase)
- EDEM1 (ER degradation enhancing alpha-mannosidase like protein 1)
- ELAVL1 (ELAV like RNA binding protein 1)
- ENTREP3 (endosomal transmembrane epsin interactor 3)
- EPOR (erythropoietin receptor)
- FBXL12 (F-box and leucine rich repeat protein 12)
- FBXO9 (F-box protein 9)
- GRIK1 (glutamate ionotropic receptor kainate type subunit 1)
- HSD17B11 (hydroxysteroid 17-beta dehydrogenase 11)
- ITGA4 (integrin subunit alpha 4)
- ITPR1 (inositol 1,4,5-trisphosphate receptor type 1)
- JPT2 (Jupiter microtubule associated homolog 2)
- MVB12B (multivesicular body subunit 12B)
- NAXD (NAD(P)HX dehydratase)
- NOTCH1 (notch receptor 1)
- NPRL3 (NPR3 like, GATOR1 complex subunit)
- PCLAF (PCNA clamp associated factor)
- PRPF18 (pre-mRNA processing factor 18)
- PSMC6 (proteasome 26S subunit, ATPase 6)
- SLC27A3 (solute carrier family 27 member 3)
- SMNDC1 (survival motor neuron domain containing 1)
- SNCA (synuclein alpha)
- SORBS3 (sorbin and SH3 domain containing 3)
- TRIM13 (tripartite motif containing 13)
- ZNF821 (zinc finger protein 821)

Down-regulated or lower (18):
ACOX1, ACSBG1, ADRA1A, APOOL, ARID1A, ATXN7L1, BABAM2, CALR, CEP85, CTSD, DSC3, HOXB8, IL17RC, MCOLN1, MELK, NMT1, TIMM9, TIPARP
